Set: AC017048.4-ASO_G0224577_AD_05-DEGs
Species: Homo sapiens
Database: Enrichr library FANTOM6 lncRNA KD DEGs
Set type: genes differentially expressed after knockdown, knockout, mutation or overexpression of the named gene
Resource: https://fantom.gsc.riken.jp/6/

Up-regulated or higher (443):
TANC2, CHRM3, ZNF224, FRMD6-AS2, KDM6A, SLC27A1, ZNF471, KANTR, SMG1P1, LINC00174, HOXA6, PDE7A, CACNB1, MBTD1, CPLANE1, SUGT1P4-STRA6LP-CCDC180, DPF3, LINC00106, EOLA1-DT, KNTC1, SNHG25, BMS1P4, MIR155HG, NLRC5, GABBR1,
DLGAP4-AS1, LINC00673, MACROD2, GPR157, FSD1L, RTEL1-TNFRSF6B, ATG16L2, UBE2Q2P1, CSMD2, RIMS2, TMEM198B, ACCS, ZBTB20, DYNC2I1, KMT2C, DZIP1L, LOC100996437, LYSMD1, MICU3, DHX35, HCP5, MATCAP1, PLEKHM1, PCCA, FMN2,
CNIH3, SDHAP3, MTCO1P40, HMGA2, OPHN1, NAA16, FER1L5, DMTF1, SLC4A7, CAPRIN2, LINC-PINT, TEPSIN, PTGIR, WDR5B-DT, TMEM161B, NKTR, PDXDC2P-NPIPB14P, CCNL2, ADCY4, INTS6L, LINC02535, KLF12, CACNA1A, KIF26B, CROCCP3,
ASB16-AS1, AHSA2P, FAM156B, HSPBAP1, TRIM52, GUSBP11, PVT1, PRPF40B, SLC38A6, LINC01572, C3orf52, C12orf75-AS1, XNDC1N, MBD5, PABPC1L, KANSL1, NUDT16-DT, PLA2G6, LINC03009, LINC01237, MTND2P28, ZFC3H1, LINC01089, ADAMTS6, CCNL1,
SMG1P5, SLC6A16, KDM4C, XAF1, CLK4, ZNF594, MSH5, ZNF518A, FAM227A, UBL7-DT, PMS2P3, MDM4, LINC01265, NCKAP5, STX18-AS1, DCLK2, RNF207, CACNA1C-IT2, ZNF407, NGF, CCDC9B, MTCO3P12, CPNE7, POLR1HASP, SEPTIN7P2,
PIF1, HDAC4, MIR125B1, NSUN5P1, WSB1, GATD1-DT, PGGHG, LYST, HOXA3, HHAT, SUGT1P4-STRA6LP, HMBOX1, DNAJC27, MTATP6P1, PRH1-TAS2R14, CROCCP2, MOK, UVRAG, FRG1-DT, L3MBTL1, CENATAC, SLC25A27, ABCA5, PDE1C, CEP112,
JMJD1C, ZNF710, NINL, ZNF782, HELB, ZFPM2, ZNF692, KIF5A, DIAPH2, PRKY, CLK2, UAP1L1, ZNF75A, SATB2, DAPK2, RGS7, SGIP1, CBLN3, MSH5-SAPCD1, CCDC144BP, NAV2, MCTP1, GLUD1P3, ZNF521, PHOSPHO2,
CCNT2, D2HGDH, ZNF536, SHTN1, CLSTN3, TMEM147-AS1, GPR173, ABL2, SRGAP1, FBXL9P, PRKCE, RSRP1, NCR3LG1, ANKRD42-DT, RAD51B, SNORD104, RAD51-AS1, FBXW7, GPHN, RBM6, MIR34AHG, ASH1L-AS1, MTMR9LP, PPP1R12B, PLXNB3,
CEP128, DPH6, BICRA, ZMYM1, PTBP2, STAG3L1, CLTCL1, FAM86HP, LENG8-AS1, FMN1, MZF1, CCDC7, CLDN22, PARD3B, ERMARD, STAG3L5P, NFKBIZ, OTUD3, FNBP4, WDPCP, GABRE, LENG8, PRRT2, RRP7BP, OBSCN,
MAGI1, SLC22A15, PGS1, SMG1P3, MICAL1, TOP3B, DNASE1, MIR31HG, SLC60A2, ZCWPW2, CDHR3, MAPK8IP3, SNHG12, COX10-DT, SLC16A1-AS1, NPIPB5, MIR3677HG, SENP7, EFCAB13, DYNC2H1, MAP3K14, ADCK5, TRMT10B, IHO1, ZMIZ1-AS1,
ZNF276, PRDX6-AS1, PDE4B, CCT6A3P, RFX8, CLEC2D, SHPRH, MAML2, RIPOR3, TRAF5, MYSM1, ANKAR, CSAD, ZNF767P, HCG27, NAPB, ZNF26, RTEL1, KCNQ5, KIAA1755, ITGB1-DT, PRPF39, RANBP17, UBN2, MIR222,
SDHAP2, EOLA2-DT, CCDC142, KHDC4, PAPLN, ANKRD36B, SMPD4BP, THUMPD3-AS1, EVC2, PARAIL, PCNX2, PCGF3-AS1, SYNGAP1, FIGN, TRIM66, PRKG1, ULK4, RGL3, PLEKHG5, SOX6, DISC1, LOC105378663, TSSK3, WDFY2, C1RL-AS1,
SPRY4-AS1, POLG2, TMCO6, PIPOX, JAK2, C2CD2L, LINC01376, JARID2, LOC101929710, TET1, MIR191, SNHG20, ZNF337, PMS1, UTY, NHS, CAMKK1, ANKRD13D, LOC374443, GOLGA8A, ARHGEF28, CLCN5, SFI1, CAMKMT, CLK1,
MAGI2, CLHC1, PILRB, NABP1, ENOSF1, SLC26A6, TSNARE1, DLEU2, EME2, LRP5L, MLLT10, MYL11, ZSWIM6, SCARNA7, GOLGA8B, THADA, MNMIP1, BNC2, LOC100505715, HECTD4, GBA1LP, LRRC37B, WTAPP1, LINC00472, ZSWIM4,
ANKRD10, ADGRL1-AS1, ABHD18, APBB3, ANKRD44, KIF23-AS1, VPS13B, MEG3, C1orf220, GTPBP2, DNAAF9, STARD13, RGPD2, FTX, LINC02210, ZNF783, ZNF236, SLC7A5P1, RFX3, MTATP8P1, ZNF493, PDPR2P, TNK2, IBA57-DT, DGKE,
HYCC2, TTLL3, EP400P1, DOCK6, CCDC180, PDXDC2P, ATAD2B, SLC25A35, CEP85L, CLCN6, WDR27, POLM, MTND1P23, CBFA2T2, MALAT1, ATXN1, ZNF662, SCAPER, STAG3L5P-PVRIG2P-PILRB, SZT2, MIR99AHG, TRIM46, STARD9, SDHAP1, BTBD19,
TAF1D, PHACTR1, COL27A1, TMEM91, ATOSA, CBLB, ARHGAP24, SNHG26, ZNF43, TENM4, LETMD1, C2, PGLS-DT, NRBP2, ADAM33, GPCPD1, CCDC57, CLUHP3, MTG2, PRR4, ZNF37BP, ZNF404, CRYZL2P, ZNF91, STXBP5-AS1,
SNHG1, NEAT1, APOLD1, SLC9A5, MTND5P11, RPL32P3, ZNF789, RFX3-DT, AFG3L1P, RABGAP1L, ANKRD36C, ANKRD36, TTC21A, ZNF107, RNU2-11P, SAP30L-AS1, NR2F2-AS1, CCDC14

Down-regulated or lower (31):
ACKR4 ACTG2 AKR1C2 ARG2 CLU DENR ETNK2 FAM234A GPER1 GSTM3 HCFC1R1 HEXIM2 HSPA2 IFT70B JAM2 JAM3 LGALSL LINC01117 NCOA7 PCDHGA7 PDPN PIGK REEP6 SCD5 SERPING1
SERTAD4 SLC2A10 TMEM223 TMT1A TUBBP1 VPS35
